# trichostatin A-3746

Organism: Homo sapiens
Source: Harmonizome dataset CMAP Signatures of Differentially Expressed Genes for Small Molecules
Set type: small molecule perturbation
Association: gene-small molecule associations by differential expression of gene following small molecule perturbation
Measurement: gene expression by microarray

Increased expression (100):
NEAT1, CDC42EP3, AGTR1, KIF5C, NR4A2, ABCG1, SYT11, GFPT2, PCDH7, LMCD1, IRF6, SIRT4, PMAIP1, ST3GAL5, IL1RAP, BMAL1, MMP1, BMP6, IL7, NEDD9, BAIAP2, LPIN1, ARG2, ZCCHC14, RAI2,
DYRK3, H1-10, ASMTL, SAT1, LBH, RGL1, SNAP23, KCNJ2, TUFT1, FABP4, MAP2K3, RGCC, RGS4, STON1, USP2, DDIT4, MMP13, STC1, KCNH2, MAPT, RNF24, PDGFRA, EPHB3, RAB6B, PKP2,
DENND3, RND1, FOS, CORO1A, GMPR, LIFR, HAP1, TNIK, TJP3, EFNA3, PDE4DIP, CEMIP, ABAT, STAT4, TRIM36, DUSP1, CRISPLD2, RGS17, PCDH9, OASL, SLC30A1, MERTK, ANGPTL4, SLC17A7, CPM,
SYT1, PELI1, RABEP1, SYTL2, TUBB2B, SQLE, SERPINI1, PLPPR4, ENPP2, ELOVL4, AQP3, RAB11FIP1, DNAJC12, CCL20, CCN2, ITGA7, INSIG1, BCL6, RIMS3, BAMBI, PRKAR2B, CNTNAP2, MAN1C1, MAK, CXCR4

Decreased expression (99):
- CCNO (cyclin O)
- IL7R (interleukin 7 receptor)
- ZCCHC10 (zinc finger CCHC-type containing 10)
- ZNF692 (zinc finger protein 692)
- ZNF573 (zinc finger protein 573)
- ZNF33B (zinc finger protein 33B)
- TOE1 (target of EGR1, exonuclease)
- MSL1 (MSL complex subunit 1)
- ZZZ3 (zinc finger ZZ-type containing 3)
- SRSF4 (serine and arginine rich splicing factor 4)
- RIN2 (Ras and Rab interactor 2)
- BOLA1 (bolA family member 1)
- CTDSP1 (CTD small phosphatase 1)
- EXD3 (exonuclease 3'-5' domain containing 3)
- ADNP (activity dependent neuroprotector homeobox)
- LUC7L2 (LUC7 like 2, pre-mRNA splicing factor)
- CBR3 (carbonyl reductase 3)
- IL33 (interleukin 33)
- KLF3 (KLF transcription factor 3)
- FOSL1 (FOS like 1, AP-1 transcription factor subunit)
- INHBB (inhibin subunit beta B)
- PXDC1 (PX domain containing 1)
- CASD1 (CAS1 domain sialic acid O acetyltransferase 1)
- VEGFC (vascular endothelial growth factor C)
- LIF (LIF interleukin 6 family cytokine)
- SPHK1 (sphingosine kinase 1)
- ZNF165 (zinc finger protein 165)
- INTS14 (integrator complex subunit 14)
- ANP32A-IT1 (ANP32A intronic transcript 1)
- FAIM (Fas apoptotic inhibitory molecule)
- PSMD7 (proteasome 26S subunit, non-ATPase 7)
- GTF2I (general transcription factor IIi)
- WARS2 (tryptophanyl tRNA synthetase 2, mitochondrial)
- KAT6B (lysine acetyltransferase 6B)
- AP5S1 (adaptor related protein complex 5 subunit sigma 1)
- CIAO3 (cytosolic iron-sulfur assembly component 3)
- SETD1B (SET domain containing 1B, histone lysine methyltransferase)
- LOC100286895 (cell division cycle 27 homolog pseudogene)
- SARS2 (seryl-tRNA synthetase 2, mitochondrial)
- PLK1 (polo like kinase 1)
- KEAP1 (kelch like ECH associated protein 1)
- DEPDC1 (DEP domain containing 1)
- ALKBH4 (alkB homolog 4, lysine demethylase)
- HAS2 (hyaluronan synthase 2)
- FAAP24 (FA core complex associated protein 24)
- RBM4B (RNA binding motif protein 4B)
- FADD (Fas associated via death domain)
- NOD1 (nucleotide binding oligomerization domain containing 1)
- GMEB1 (glucocorticoid modulatory element binding protein 1)
- ZNF76 (zinc finger protein 76)
- CLCF1 (cardiotrophin like cytokine factor 1)
- IFNAR1 (interferon alpha and beta receptor subunit 1)
- GPRIN2 (G protein regulated inducer of neurite outgrowth 2)
- GMEB2 (glucocorticoid modulatory element binding protein 2)
- MEPCE (methylphosphate capping enzyme)
- ELP6 (elongator acetyltransferase complex subunit 6)
- FOXA1 (forkhead box A1)
- TSSC4 (tumor suppressing subtransferable candidate 4)
- AKAP8 (A-kinase anchoring protein 8)
- PPRC1 (PPARG related coactivator 1)
- SMAGP (small cell adhesion glycoprotein)
- BCL7A (BAF chromatin remodeling complex subunit BCL7A)
- ZNF787 (zinc finger protein 787)
- SCAF8 (SR-related CTD associated factor 8)
- ZFP69B (ZFP69 zinc finger protein B)
- NAA80 (N-alpha-acetyltransferase 80, NatH catalytic subunit)
- RBM23 (RNA binding motif protein 23)
- CCDC59 (coiled-coil domain containing 59)
- FST (follistatin)
- AP4M1 (adaptor related protein complex 4 subunit mu 1)
- KLHL27 (kelch like family member 27)
- LPAR1 (lysophosphatidic acid receptor 1)
- BCL11B (BCL11 transcription factor B)
- TLCD3A (TLC domain containing 3A)
- ASPSCR1 (ASPSCR1 tether for SLC2A4, UBX domain containing)
- IL4R (interleukin 4 receptor)
- LMNB1 (lamin B1)
- BNC2 (basonuclin zinc finger protein 2)
- SMARCB1 (SWI/SNF related BAF chromatin remodeling complex subunit B1)
- DBNDD1 (dysbindin domain containing 1)
- CAND2 (cullin associated and neddylation dissociated 2 (putative))
- COG7 (component of oligomeric golgi complex 7)
- FJX1 (four-jointed box kinase 1)
- BCAR3 (BCAR3 adaptor protein, NSP family member)
- SUV39H1 (SUV39H1 histone lysine methyltransferase)
- NUPR1 (nuclear protein 1, transcriptional regulator)
- MLPH (melanophilin)
- CTCF (CCCTC-binding factor)
- TGFB1I1 (transforming growth factor beta 1 induced transcript 1)
- GBX2 (gastrulation brain homeobox 2)
- TRIB3 (tribbles pseudokinase 3)
- RPRD2 (regulation of nuclear pre-mRNA domain containing 2)
- IFIT2 (interferon induced protein with tetratricopeptide repeats 2)
- SFMBT1 (Scm like with four mbt domains 1)
- KLHL36 (kelch like family member 36)
- HMGA2 (high mobility group AT-hook 2)
- ZBTB1 (zinc finger and BTB domain containing 1)
- ARHGAP22 (Rho GTPase activating protein 22)
- ZC3H4 (zinc finger CCCH-type containing 4)
